Organism: Homo sapiens
Source: Enrichr library RNAseq Automatic GEO Signatures Human
Set type: genes differentially expressed between conditions of a GEO RNA-seq study

Up-regulated or higher (250):
CD68, SECTM1, SRD5A3, ORAI3, NECAP2, CALCOCO1, STAP2, TAPBP, IL32, UCP2, CTSO, SUSD6, STK38L, TMEM125, NAALADL2, ID3, B2M, ARRDC2, KDR, SYNPO, SOD2, COXFA4L3, SSBP3, CAMK1D, APOL3,
SCD5, ZFYVE1, TSPAN31, INPP5K, FXYD3, DYRK1B, PDCD4, DEPP1, RAB11FIP1, UBE2L6, APOBEC3B, TRAFD1, TTYH3, ADGRF1, ABTB1, CLDN7, YPEL3, LRP10, TRANK1, PBXIP1, GPX4, CTDSP2, STRA6, SYNGR3, ALOX5,
SOX4, YPEL2, MUC20, GSTP1, LRRN1, ARL6IP5, VWA5A, PAPLN, PLAAT4, FBP1, PSMB8, ITM2B, HPGD, GPRC5C, GSDMB, PGBD5, LGALS3, CTSS, RTN2, DENND2B, TAP1, HERC6, MAP2, RDH10, GLIPR2,
NYNRIN, CLSTN3, NCOA7, PLD2, BST2, ZSCAN31, DHRS3, MIMS2, NQO1, AOPEP, STING1, SLC9A9, ALDH2, H2AC6, TEAD2, CLDN4, KCNS3, SLC29A3, PDZK1IP1, EDIL3, NFKBIA, PIK3IP1, ABHD4, ANXA4, LURAP1L,
MARCKSL1, LRG1, TMPRSS2, WARS1, CD47, HLA-E, ORMDL3, ASS1, TM7SF2, GLUL, NREP, ALDH1B1, LMO2, IL10RB, TP53INP1, CACFD1, KLHL24, LITAF, SLC60A1, WDR45, TMEM59, VTCN1, HSPA6, PSME1, GPRC5A,
FBLIM1, TRIM29, CMTM3, NEDD9, RP5-1187M17.10, MB, SLC2A12, NECTIN4, SPINK1, TYMP, CCNDBP1, MMP7, MFAP2, MXD4, GFPT2, B3GALT4, ALDH3A1, TRIM16L, CXXC5, B4GALT1, MAF, MYH14, PRSS8, HLA-F, ITGB6,
TSPAN15, BBC3, YPEL5, TNFRSF9, SMIM14, TMPRSS13, PNRC1, PTGES, CLTRN, UBE2H, PLA2G4C, CRABP2, ARMCX1, TP53, HBP1, PLSCR1, H2AJ, ST6GAL1, SRI, LIPH, HTATIP2, CYP27A1, LTB, SAT1, MKNK2,
BMF, NIPAL4, TACSTD2, OPN3, TMOD1, RAB9A, STEAP4, SQSTM1, GABARAPL1, TMC4, LBH, TP53I3, CCL2, KLHDC2, BTG1, DDAH2, CHMP1B, VAT1, MAGED1, ATOH8, CCNG2, SELENBP1, CTSH, HCFC1R1, TRIM16,
ITGB3, TNFSF10, ARSD, SRP14, ALDH3B1, FTH1, ING4, PBX1, LFNG, OPTN, ST6GALNAC2, LGALS9, YIPF3, ELF3, TUBA1A, GLP2R, DAPK2, IRF6, MR1, ARRB1, ATP9A, SLC27A2, POU2F3, CXCL16, ARMCX3,
GBP1, SORBS2, AGT, BTN3A3, BDH2, CTHRC1, LDAF1, ICAM1, NINJ1, STARD10, GBP2, NEURL1B, CD24, PSMB10, SGPL1, BLVRA, PSMB9, FBXO32, TPCN1, MUC1, NEBL, SLC34A2, GPRC5B, TP53INP2, C1RL

Down-regulated or lower (250):
SPAG5, FERMT1, SMTN, CDCA2, SCEL, FGFBP1, WDR43, MKI67, PRC1, SRRM2, SLC20A1, CTNNAL1, LARP1, KNSTRN, UAP1, ANLN, ADAMTS1, NCAPD2, DNMBP, BUB1B, ASPM, FASN, AHCTF1, PAICS, ELOA,
ADGRG6, UTP20, BRCA1, PSMD2, TOP1, MCM3, PUM3, NF2, DCBLD2, G0S2, CDCA8, AEN, TRMT6, FLNB, RRM2, POLA1, ASAP1, FARSB, WDR3, GTSE1, TCF19, MCM4, FOSL1, USP36, TSR1,
AKAP12, ARHGAP11A, FAM111B, CDK12, KIF11, NCAPG, NUP205, AHNAK, AXL, BUB1, CCBE1, NAV3, RBM25, CKAP2L, WDR62, PPAT, FIGNL1, CCNA2, PLK1, SUPT16H, PRPF4, CDH11, LAMB3, HAS3, LDLR,
TFDP1, ABL2, BMS1, ADORA2B, UHRF1, PHLDA1, HJURP, KIAA1549L, DDX10, EEF2KMT, TTF2, NOP2, GEMIN4, BAZ1B, MCM6, EIF5B, LPCAT1, LYAR, DPP9, AURKA, FOXM1, FEN1, DKC1, SMURF2, CCDC86,
PRKDC, NOP56, MET, CEP55, KIF20B, LPAR1, MAP7D3, GEMIN5, SAPCD2, E2F7, IFRD1, FGF5, ELOVL6, RFC3, TACC3, CENPF, EXO1, LMNB1, ODC1, NUP155, NT5E, CDC20, MACF1, NAA15, LMNB2,
NUP188, DUSP6, GNL2, WDHD1, LRP8, TCOF1, KIF4A, MCM8, POLQ, F3, KPNB1, ANO1, SPRED2, NOP14, MTHFD1, FST, MCM10, DTL, TCERG1, NUF2, DNMT1, TMPO, ASPH, PVR, PEG10,
CDCA5, ABCE1, KNL1, GPAT3, NDC1, MPRIP, UPP1, PALM2AKAP2, PAK1IP1, TPX2, RFC1, TOPBP1, GNPNAT1, CIP2A, HSPD1, ITGA3, PRRC2A, KIF18A, NOLC1, EPB41L2, ETV1, PFAS, UBASH3B, DIAPH3, TOP2A,
NSUN2, PDCD11, TNC, ERCC6L, LSG1, UTP4, AC013461.1, ATAD2, EPHA2, KIFC1, TNS4, CTPS1, RRM1, ORC1, EGFR, LTBP2, EIF4G1, CDC6, MCM2, ARSJ, CHAF1A, TRIP13, POLR1B, HMGA2, URB2,
ETV5, NCAPD3, CKAP5, NOM1, TUBG1, GINS1, CCND1, KIF2C, FLNC, NCAPH, CCNF, ITGA6, MDN1, POLR3E, STC2, RRP1B, POLR1A, FANCI, CD274, SEMA3A, RACGAP1, LAMB1, ZWILCH, NAT10, CEP128,
KIF23, CLMP, XPO6, SMC4, PARP1, BRI3BP, MRTO4, BRCA2, DDX21, DUSP4, WWC1, NOL6, DDIAS, SHCBP1, SMC2, HK2, CH507-9B2.5, RRP12, KIF14, RAB3B, RSL1D1, ARHGAP29, NSD2, TICRR, EZR

Gene set: Az1366 Tankyrase Limits Persistence GSE80802 3
Study: GSE80802
